Organism: Homo sapiens
Source: Harmonizome dataset DeepCoverMOA Drug Mechanisms of Action
Set type: drug perturbation
Association: gene-small molecule associations by differential expression of gene following small molecule perturbation
Measurement: protein expression by mass spectrometry

High expression (100):
ENO1, SBSN, LRRFIP1, MSL1, SGCE, TMEM64, PKHD1, PIP, TMSB10, DAB2IP, COA4, OFD1, SEMA3B, HYPK, DAP, CYP24A1, SOCS2, MLPH, MKNK2, MXRA7, LPGAT1, ZXDB, ERH, DBI, OBSL1,
C19orf25, OTUD5, BORCS5, UROS, ADIRF, COX5A, HERC3, GLRX, PEX19, COX10, METTL4, ZBTB44, UQCRH, RMDN2, SUCO, ST3GAL4, SRXN1, PFDN5, UBE2G2, ERVK3-1, MRPL12, RNF181, SF3B5, GALNT18, MCFD2,
SLC26A11, BANF1, ATP5PF, PDGFRL, HSBP1, HBA1, TIMCC, MYL3, PSMB9, ARMCX5, ZBED6, MKNK1, TMOD2, PABPC1, TSKU, MSH5, PFDN1, CDC26, KLHDC3, UBL7, TPM3, N4BP2L2, MTPN, PSMB10, NUCB1,
TSC22D4, DUS2, FAM135A, ZFAND2A, POLR3K, CALM2, JPT1, ATP6V1F, TPM2, DCTPP1, TNS2, POLR2M, NUCB2, ZNF175, ACOT8, MYCBP, ATP5F1D, BID, CCDC57, TNNC2, DISP1, APOBEC3G, RWDD2B, MDM2, S100A14

Low expression (100):
- COL7A1 (collagen type VII alpha 1 chain)
- BAHCC1 (BAH domain and coiled-coil containing 1)
- TRIM29 (tripartite motif containing 29)
- TEN1 (TEN1 subunit of CST complex)
- ANK2 (ankyrin 2)
- KMT2B (lysine methyltransferase 2B)
- NPHP3 (nephrocystin 3)
- CCDC110 (coiled-coil domain containing 110)
- DNAJB5 (DnaJ heat shock protein family (Hsp40) member B5)
- TTN (titin)
- MYRF (myelin regulatory factor)
- BACH2 (BACH transcriptional regulator 2)
- KALRN (kalirin RhoGEF kinase)
- CHST3 (carbohydrate sulfotransferase 3)
- STYX (serine/threonine/tyrosine interacting protein)
- TTLL4 (tubulin tyrosine ligase like 4)
- BLOC1S2 (biogenesis of lysosomal organelles complex 1 subunit 2)
- LMO4 (LIM domain only 4)
- IFI30 (IFI30 lysosomal thiol reductase)
- YAE1 (YAE1 maturation factor of ABCE1)
- BCO2 (beta-carotene oxygenase 2)
- PPP1R15A (protein phosphatase 1 regulatory subunit 15A)
- LAP3 (leucine aminopeptidase 3)
- PAFAH1B2 (platelet activating factor acetylhydrolase 1b catalytic subunit 2)
- DCHS1 (dachsous cadherin-related 1)
- DDN (dendrin)
- TGFBR3 (transforming growth factor beta receptor 3)
- PFKFB1 (6-phosphofructo-2-kinase/fructose-2,6-biphosphatase 1)
- GMCL1 (germ cell-less 1, spermatogenesis associated)
- FCHO1 (FCH and mu domain containing endocytic adaptor 1)
- ESAM (endothelial cell adhesion molecule)
- ZNF652 (zinc finger protein 652)
- GPATCH4 (G-patch domain containing 4 (gene/pseudogene))
- ZNF341 (zinc finger protein 341)
- ZNF600 (zinc finger protein 600)
- KCTD6 (potassium channel tetramerization domain containing 6)
- NKAPD1 (NKAP domain containing 1)
- SELENOW (selenoprotein W)
- SMIM26 (small integral membrane protein 26)
- DALRD3 (DALR anticodon binding domain containing 3)
- FYN (FYN proto-oncogene, Src family tyrosine kinase)
- ABHD14A (abhydrolase domain containing 14A)
- TXNDC15 (thioredoxin domain containing 15)
- SYN2 (synapsin II)
- ZNF121 (zinc finger protein 121)
- S100PBP (S100P binding protein)
- ARL6IP4 (ARF like GTPase 6 interacting protein 4)
- ZDHHC23 (zDHHC palmitoyltransferase 23)
- ASB1 (ankyrin repeat and SOCS box containing 1)
- FAU (FAU ubiquitin like and ribosomal protein S30 fusion)
- ABHD15 (abhydrolase domain containing 15)
- BAIAP3 (BAI1 associated protein 3)
- ALDH1A1 (aldehyde dehydrogenase 1 family member A1)
- ABLIM3 (actin binding LIM protein family member 3)
- EYS (EGF-like photoreceptor maintenance factor)
- CR2 (complement C3d receptor 2)
- TRO (trophinin)
- H1-4 (H1.4 linker histone, cluster member)
- ULK1 (unc-51 like autophagy activating kinase 1)
- RCAN1 (regulator of calcineurin 1)
- ACTL8 (actin like 8)
- FAT2 (FAT atypical cadherin 2)
- LSM11 (LSM11, U7 small nuclear RNA associated)
- MINDY2 (MINDY lysine 48 deubiquitinase 2)
- GGPS1 (geranylgeranyl diphosphate synthase 1)
- ARHGEF3 (Rho guanine nucleotide exchange factor 3)
- AURKAIP1 (aurora kinase A interacting protein 1)
- CEP44 (centrosomal protein 44)
- SNX19 (sorting nexin 19)
- SELENOH (selenoprotein H)
- H3-3A (H3.3 histone A)
- ENKD1 (enkurin domain containing 1)
- RBL2 (RB transcriptional corepressor like 2)
- EGR1 (early growth response 1)
- RAB30 (RAB30, member RAS oncogene family)
- UBE2F (ubiquitin conjugating enzyme E2 F (putative))
- CLK2 (CDC like kinase 2)
- ZBTB4 (zinc finger and BTB domain containing 4)
- SLC4A3 (solute carrier family 4 member 3)
- YBX3 (Y-box binding protein 3)
- CEP57 (centrosomal protein 57)
- MTMR8 (myotubularin related protein 8)
- FAM133A (family with sequence similarity 133 member A)
- TRIM39 (tripartite motif containing 39)
- ADAM22 (ADAM metallopeptidase domain 22)
- B3GNT3 (UDP-GlcNAc:betaGal beta-1,3-N-acetylglucosaminyltransferase 3)
- ZNF566 (zinc finger protein 566)
- ZNF555 (zinc finger protein 555)
- CNEP1R1 (CTD nuclear envelope phosphatase 1 regulatory subunit 1)
- H1-6 (H1.6 linker histone, cluster member)
- GPX4 (glutathione peroxidase 4)
- KCTD20 (potassium channel tetramerization domain containing 20)
- ZNF525 (zinc finger protein 525)
- ARHGEF19 (Rho guanine nucleotide exchange factor 19)
- PAG1 (phosphoprotein membrane anchor with glycosphingolipid microdomains 1)
- BMP8A (bone morphogenetic protein 8a)
- ERCC6 (ERCC excision repair 6, chromatin remodeling factor)
- DEPDC7 (DEP domain containing 7)
- GORAB (golgin, RAB6 interacting)
- FBRSL1 (fibrosin like 1)

Gene list: Bestatin
A peptide that has formula C16H24N2O4. (Chemical Entities of Biological Interest Ontology, CHEBI_3070)
Link: https://pubchem.ncbi.nlm.nih.gov/compound/72172
